Organism: Homo sapiens
Source: Enrichr library LINCS L1000 Chem Pert
Set type: genes differentially expressed after treatment with a drug or compound
Resource: https://clue.io/

Up-regulated or higher (47):
ACTG1 ADCY2 ADH5 ADM ANP32A APOE ARHGAP25 ARHGEF15 ARHGEF3 ASIC2 ATG9A BAP1 CCDC106 CCL25 CCR9 CREM CRTC3 CST8 CTNNAL1 DDIT4 DHRS9 DIPK2B DMAC2L EBLN2 EHD3
EPHA3 FAM149B1 FN1 GYS1 HEG1 HLF HOMER2 HSD17B11 INTS3 JPT2 KBTBD2 KIF5C MVB12B NALF1 OPLAH PTK2B REEP5 SH3BP5 SYK SYNGR3 UTP25 VAV3

Down-regulated or lower (9):
PPP2R5D LDAH FPGS CHD7 BHMT2 TP53BP1 ZSCAN18 ZSCAN2 NRIP3

Gene set: CPC006 HT29 6H-BRD-K94325918-10.0
